CRCGN013_HEPG2_24H:J07
Homo sapiens, Harmonizome dataset Carcinogenome Chemical Perturbation Carcinogenicity Signatures

n,n-dimethyl-n'-[3-(trifluoromethyl)phenyl]urea 20.1 um perturbation at 24 h in HEPG2 (Carcinogenome)

Set type: small molecule perturbation
Association: gene-small molecule perturbation associations by differential expression of gene following small molecule perturbation
Measurement: gene expression by L1000 assay

Increased expression (24):
- MYLK (myosin light chain kinase)
- ST3GAL5 (ST3 beta-galactoside alpha-2,3-sialyltransferase 5)
- E2F2 (E2F transcription factor 2)
- SFTPB (surfactant protein B)
- NR1H2 (nuclear receptor subfamily 1 group H member 2)
- CIAO3 (cytosolic iron-sulfur assembly component 3)
- SSBP2 (single stranded DNA binding protein 2)
- ABCC5 (ATP binding cassette subfamily C member 5)
- IKZF1 (IKAROS family zinc finger 1)
- UBQLN2 (ubiquilin 2)
- PFKL (phosphofructokinase, liver type)
- CYCS (cytochrome c, somatic)
- SLC27A3 (solute carrier family 27 member 3)
- NFATC4 (nuclear factor of activated T cells 4)
- MLLT11 (MLLT11 transcription factor 7 cofactor)
- DDX10 (DEAD-box helicase 10)
- WASF3 (WASP family member 3)
- LCN2 (lipocalin 2)
- BCAS3 (BCAS3 microtubule associated cell migration factor)
- COPS7A (COP9 signalosome subunit 7A)
- DYRK3 (dual specificity tyrosine phosphorylation regulated kinase 3)
- HNRNPC (heterogeneous nuclear ribonucleoprotein C)
- CYP4B1 (cytochrome P450 family 4 subfamily B member 1)
- HMOX1 (heme oxygenase 1)

Decreased expression (23):
- LDHD (lactate dehydrogenase D)
- ZNF586 (zinc finger protein 586)
- CDC20 (cell division cycle 20)
- CASP7 (caspase 7)
- OXA1L (OXA1L mitochondrial inner membrane insertase)
- PCNA (proliferating cell nuclear antigen)
- SLC7A5 (solute carrier family 7 member 5)
- AZGP1 (alpha-2-glycoprotein 1, zinc-binding)
- PLEKHJ1 (pleckstrin homology domain containing J1)
- ITGAE (integrin subunit alpha E)
- MAPK13 (mitogen-activated protein kinase 13)
- ABCF3 (ATP binding cassette subfamily F member 3)
- ZNF134 (zinc finger protein 134)
- DNTTIP2 (deoxynucleotidyltransferase terminal interacting protein 2)
- NRIP1 (nuclear receptor interacting protein 1)
- PEG10 (paternally expressed 10)
- AARS1 (alanyl-tRNA synthetase 1)
- IARS2 (isoleucyl-tRNA synthetase 2, mitochondrial)
- GOLT1B (golgi transport 1B)
- DHRS7 (dehydrogenase/reductase 7)
- NME3 (NME/NM23 nucleoside diphosphate kinase 3)
- RTCA (RNA 3'-terminal phosphate cyclase)
- CYTIP (cytohesin 1 interacting protein)
